Organism: Homo sapiens
Source: Harmonizome dataset Tahoe Therapeutics Tahoe 100M Perturbation Atlas
Set type: drug perturbation
Association: gene-drug perturbation associations by differential expression of gene following drug perturbation
Measurement: gene expression by RNA-seq

Increased expression (100):
- GAPDH (glyceraldehyde-3-phosphate dehydrogenase)
- EREG (epiregulin)
- GOLGA4 (golgin A4)
- AREG (amphiregulin)
- MDM2 (MDM2 proto-oncogene)
- P4HA1 (prolyl 4-hydroxylase subunit alpha 1)
- RNF43 (ring finger protein 43)
- SLC12A2 (solute carrier family 12 member 2)
- SLC7A11 (solute carrier family 7 member 11)
- GDF15 (growth differentiation factor 15)
- ZFAND3 (zinc finger AN1-type containing 3)
- PTEN (phosphatase and tensin homolog)
- EIF1 (eukaryotic translation initiation factor 1)
- INSIG1 (insulin induced gene 1)
- SCD (stearoyl-CoA desaturase)
- PRAG1 (PEAK1 related, kinase-activating pseudokinase 1)
- RNF145 (ring finger protein 145)
- GPRC5A (G protein-coupled receptor class C group 5 member A)
- RBPJ (recombination signal binding protein for immunoglobulin kappa J region)
- TPD52 (tumor protein D52)
- DDB2 (damage specific DNA binding protein 2)
- TNFRSF10B (TNF receptor superfamily member 10b)
- DSCAM (DS cell adhesion molecule)
- OGA (O-GlcNAcase)
- ARHGAP5 (Rho GTPase activating protein 5)
- H1-0 (H1.0 linker histone)
- FAM13A (family with sequence similarity 13 member A)
- RPLP0 (ribosomal protein lateral stalk subunit P0)
- DERA (deoxyribose-phosphate aldolase)
- GSK3B (glycogen synthase kinase 3 beta)
- HSD17B12 (hydroxysteroid 17-beta dehydrogenase 12)
- SETD5 (SET domain containing 5)
- ARL15 (ARF like GTPase 15)
- PTBP3 (polypyrimidine tract binding protein 3)
- PAN3 (poly(A) specific ribonuclease subunit PAN3)
- KLF3 (KLF transcription factor 3)
- KDM3A (lysine demethylase 3A)
- SPPL3 (signal peptide peptidase like 3)
- UBC (ubiquitin C)
- MTHFD2 (methylenetetrahydrofolate dehydrogenase (NADP+ dependent) 2, methenyltetrahydrofolate cyclohydrolase)
- HSP90AB1 (heat shock protein 90 alpha family class B member 1)
- SHROOM3 (shroom family member 3)
- CDC42BPA (CDC42 binding protein kinase alpha)
- CANX (calnexin)
- TMTC2 (transmembrane O-mannosyltransferase targeting cadherins 2)
- PGK1 (phosphoglycerate kinase 1)
- EPCAM (epithelial cell adhesion molecule)
- GCC2 (GRIP and coiled-coil domain containing 2)
- EXOC1 (exocyst complex component 1)
- TXNIP (thioredoxin interacting protein)
- PCDHB16 (protocadherin beta 16)
- KDM2A (lysine demethylase 2A)
- ARHGEF12 (Rho guanine nucleotide exchange factor 12)
- MON2 (MON2 regulator of endosome-to-Golgi trafficking)
- PABPC1 (poly(A) binding protein cytoplasmic 1)
- CSNK1A1 (casein kinase 1 alpha 1)
- PPP2R2A (protein phosphatase 2 regulatory subunit Balpha)
- KDM7A (lysine demethylase 7A)
- MINDY2 (MINDY lysine 48 deubiquitinase 2)
- PNISR (PNN interacting serine and arginine rich protein)
- CDK19 (cyclin dependent kinase 19)
- TAF15 (TATA-box binding protein associated factor 15)
- ATXN1 (ataxin 1)
- NF1 (neurofibromin 1)
- MBD5 (methyl-CpG binding domain protein 5)
- MXI1 (MAX interactor 1, dimerization protein)
- COPB1 (coat protein complex I subunit beta 1)
- ERBIN (erbb2 interacting protein)
- MARK3 (microtubule affinity regulating kinase 3)
- USP34 (ubiquitin specific peptidase 34)
- CDH17 (cadherin 17)
- TMF1 (TATA element modulatory factor 1)
- COG5 (component of oligomeric golgi complex 5)
- UBR2 (ubiquitin protein ligase E3 component n-recognin 2)
- THOC2 (THO complex subunit 2)
- FBXW7 (F-box and WD repeat domain containing 7)
- USP6NL (USP6 N-terminal like)
- SCAF11 (SR-related CTD associated factor 11)
- ZFR (zinc finger RNA binding protein)
- UBE2H (ubiquitin conjugating enzyme E2 H)
- SOS1 (SOS Ras/Rac guanine nucleotide exchange factor 1)
- ANKRD17 (ankyrin repeat domain 17)
- ITFG1 (integrin alpha FG-GAP repeat containing 1)
- DSPP (dentin sialophosphoprotein)
- TENT2 (terminal nucleotidyltransferase 2)
- NKTR (natural killer cell triggering receptor)
- KIF5B (kinesin family member 5B)
- YTHDC1 (YTH N6-methyladenosine RNA binding protein C1)
- SREBF2 (sterol regulatory element binding transcription factor 2)
- NIPBL (NIPBL cohesin loading factor)
- WASF2 (WASP family member 2)
- FNIP1 (folliculin interacting protein 1)
- FBXL20 (F-box and leucine rich repeat protein 20)
- CEP350 (centrosomal protein 350)
- CARD16 (caspase recruitment domain family member 16)
- PATJ (PATJ crumbs cell polarity complex component)
- PRSS3 (serine protease 3)
- ITPRID2 (ITPR interacting domain containing 2)
- ACTR2 (actin related protein 2)
- METTL15 (methyltransferase 15, mitochondrial 12S rRNA N4-cytidine)

Decreased expression (100):
- TMSB10 (thymosin beta 10)
- NPSR1 (neuropeptide S receptor 1)
- PTMA (prothymosin alpha)
- CD55 (CD55 molecule (Cromer blood group))
- HSP90AA1 (heat shock protein 90 alpha family class A member 1)
- GRIN2B (glutamate ionotropic receptor NMDA type subunit 2B)
- GMDS (GDP-mannose 4,6-dehydratase)
- NALF1 (NALCN channel auxiliary factor 1)
- HSP90B1 (heat shock protein 90 beta family member 1)
- VCL (vinculin)
- ASPH (aspartate beta-hydroxylase)
- EXT1 (exostosin glycosyltransferase 1)
- ONECUT3 (one cut homeobox 3)
- ALCAM (activated leukocyte cell adhesion molecule)
- ACTG1 (actin gamma 1)
- SLC35F3 (solute carrier family 35 member F3)
- MT2A (metallothionein 2A)
- GREB1L (GREB1 like retinoic acid receptor coactivator)
- RPS8 (ribosomal protein S8)
- PSD3 (pleckstrin and Sec7 domain containing 3)
- EGFR (epidermal growth factor receptor)
- MUC5AC (mucin 5AC, oligomeric mucus/gel-forming)
- RPS6 (ribosomal protein S6)
- ACTN4 (actinin alpha 4)
- BCAT1 (branched chain amino acid transaminase 1)
- FLNB (filamin B)
- GRB10 (growth factor receptor bound protein 10)
- POTEF (POTE ankyrin domain family member F)
- HMGA1 (high mobility group AT-hook 1)
- RPL23 (ribosomal protein L23)
- LPP (LIM domain containing preferred translocation partner in lipoma)
- AGAP1 (ArfGAP with GTPase domain, ankyrin repeat and PH domain 1)
- PITPNC1 (phosphatidylinositol transfer protein cytoplasmic 1)
- HMGB1 (high mobility group box 1)
- RPS19 (ribosomal protein S19)
- SVIL (supervillin)
- IMMP2L (inner mitochondrial membrane peptidase subunit 2)
- RNF217 (ring finger protein 217)
- SAMD5 (sterile alpha motif domain containing 5)
- RAD51B (RAD51 paralog B)
- HNRNPU (heterogeneous nuclear ribonucleoprotein U)
- TPT1 (tumor protein, translationally-controlled 1)
- FHIT (fragile histidine triad diadenosine triphosphatase)
- RPL36 (ribosomal protein L36)
- PDLIM5 (PDZ and LIM domain 5)
- LGALS3 (galectin 3)
- MAML3 (mastermind like transcriptional coactivator 3)
- HNRNPA2B1 (heterogeneous nuclear ribonucleoprotein A2/B1)
- MPRIP (myosin phosphatase Rho interacting protein)
- ARHGAP6 (Rho GTPase activating protein 6)
- GSTP1 (glutathione S-transferase pi 1)
- SLCO1B3-SLCO1B7 (SLCO1B3-SLCO1B7 readthrough)
- LSAMP (limbic system associated membrane protein)
- ST3GAL1 (ST3 beta-galactoside alpha-2,3-sialyltransferase 1)
- DCBLD2 (discoidin, CUB and LCCL domain containing 2)
- RPL35A (ribosomal protein L35a)
- MUC6 (mucin 6, oligomeric mucus/gel-forming (gene/pseudogene))
- FAT1 (FAT atypical cadherin 1)
- PHLDB2 (pleckstrin homology like domain family B member 2)
- PDE4D (phosphodiesterase 4D)
- MUC17 (mucin 17, cell surface associated)
- SYNE2 (spectrin repeat containing nuclear envelope protein 2)
- TUBA1B (tubulin alpha 1b)
- TFF1 (trefoil factor 1)
- NAB1 (NGFI-A binding protein 1)
- LAMA4 (laminin subunit alpha 4)
- SERPINE2 (serpin family E member 2)
- S100A6 (S100 calcium binding protein A6)
- S100A10 (S100 calcium binding protein A10)
- SLC38A2 (solute carrier family 38 member 2)
- PHLDA1 (pleckstrin homology like domain family A member 1)
- PPP3CA (protein phosphatase 3 catalytic subunit alpha)
- TUBB4B (tubulin beta 4B class IVb)
- FUT8 (fucosyltransferase 8)
- ATP1B1 (ATPase Na+/K+ transporting subunit beta 1)
- TPM1 (tropomyosin 1)
- CEMIP (cell migration inducing hyaluronidase 1)
- RCOR1 (REST corepressor 1)
- MYH9 (myosin heavy chain 9)
- MUC5B (mucin 5B, oligomeric mucus/gel-forming)
- SLC2A1 (solute carrier family 2 member 1)
- ITGB1 (integrin subunit beta 1)
- RPL9 (ribosomal protein L9)
- ANXA1 (annexin A1)
- RPL18 (ribosomal protein L18)
- RPL34 (ribosomal protein L34)
- MT1X (metallothionein 1X)
- TPM4 (tropomyosin 4)
- RPS17 (ribosomal protein S17)
- MECOM (MDS1 and EVI1 complex locus)
- B4GALNT3 (beta-1,4-N-acetyl-galactosaminyltransferase 3)
- DENND1A (DENN domain containing 1A)
- KLK10 (kallikrein related peptidase 10)
- ATP2A2 (ATPase sarcoplasmic/endoplasmic reticulum Ca2+ transporting 2)
- TBC1D8 (TBC1 domain family member 8)
- LRCH1 (leucine rich repeats and calponin homology domain containing 1)
- PTPRK (protein tyrosine phosphatase receptor type K)
- MGAT5 (alpha-1,6-mannosylglycoprotein 6-beta-N-acetylglucosaminyltransferase)
- CCSER1 (coiled-coil serine rich protein 1)
- CEACAM5 (CEA cell adhesion molecule 5)

Gene set: 5-Fluorouracil_LS 180
5-Fluorouracil perturbation in LS 180 cell line (Tahoe Therapeutics)
